# GSE110935 CysticFibrosis Hs Islet

Organism: Homo sapiens
Source: Enrichr library Diabetes Perturbations GEO 2022
Set type: genes differentially expressed in disease samples or models against controls
Resource: https://appyters.maayanlab.cloud/#/Gene_Expression_T2D_Signatures

Down-regulated or lower (206):
A2M, ACKR1, ADAMTS1, ADAP1, ADCY8, ADCYAP1R1, ADGRL3, ADH1B, AIF1, ALPL, ANO2, ANXA1, APOL3, APOLD1, AQP1, ARC, AREG, ASCL1, AVPR1A, BCL11B, BCLAF1P2, BHLHE22, C1QA, C1QB, C9,
CALB2, CALCRL, CARD16, CASP1, CCDC121, CCL11, CCL14, CCL19, CCL21, CCL3, CCL3L3, CCL8, CCRL2, CD48, CD69, CD74, CFC1B, CFH, CH25H, CHURC1-FNTB, CLEC9A, CMPK2, COL21A1, CPA3, CRISP3,
CRYAB, CSF3, CTAGE6, CTLA4, CTSG, CXCL10, CXCL11, CXCL13, CXCL14, CXCL2, CXCL3, CXCL9, CYP2S1, CYP7B1, DIO3, DLGAP2, DLL1, DNAAF3, DNAJB1, DUSP6, EGR3, EMP1, ENPEP, EPHA3, EYA4,
FMO2, FOLR2, FOSB, FOSL1, FOXD4L1, FST, GABRG1, GADD45B, GATA3, GBP1, GIMAP4, GIMAP5, GIMAP6, GIMAP7, GIMAP8, GJA1, GJA4, GLP2R, GMNC, GREM1, HAS2, HBB, HDC, HLA-DPA1, HLA-DPB1,
HLA-DQB1, HLA-DRA, HLA-DRB1, HLA-DRB3, HLA-DRB5, HMOX1, HOXD8, HSP90AA1, HSPA1A, HSPA1B, HSPA6, HSPH1, IFI16, IFI27, IFI44, IFI44L, IFIT3, IFITM1, IL12A, IL1RN, IL6, ITM2A, JAM2, KCNH5, KLF2,
KLF4, KLHL1, KRTAP4-4, LCN6, LCP1, LRP1B, LRRC8C, LUM, LYZ, MCTP1, MFAP4, MN1, MT1A, MUC17, MUC5B, MXRA5, MYC, NHLH2, NOD2, NPIPA8, NR4A3, NRN1, NTS, OAS2, OASL,
OLFML3, OPRL1, OPTC, OR3A2, P2RY10, PCDH8, PLEK, PLP1, PLPP3, PMAIP1, PRDM1, PRIMA1, PROK2, PTN, PTPRR, QRFPR, RAMP3, RASD2, RFPL2, RGS1, RNASE2, RSAD2, RSPO3, SAMD9L, SCN4A,
SCN7A, SELE, SELP, SIK1, SLAMF1, SLAMF9, SLC16A1, SLC22A3, SLC38A11, SLCO2A1, SLITRK3, SLITRK6, SOX17, SOX7, SOX8, SPARCL1, STEAP4, STX11, TACR1, TAF4B, TFF1, TGFBR2, THBD, TMEM202, TMEM71,
TNN, URGCP-MRPS24, VSIG4, WNT16, ZNF536, ZNF541

Study: GSE110935
